Set: Doxorubicin-3 mg/kg in Saline-Rat-Liver-3d
Species: Rattus norvegicus
Database: Enrichr library DrugMatrix
Set type: genes differentially expressed in rat or human cells and tissues after a compound
Resource: https://ntp.niehs.nih.gov/drugmatrix/

Up-regulated or higher (317):
Rab5if, Bola1, Fmo5, Itih4, Enpp2, Tm9sf2, Ahcy, Apcs, Psmd6, Ivns1abp, Mrps30, Retsat, Echdc2, Tmed9, Sult1a1, Cyp1a2, Havcr1, Kdelr2, Snrnp27, Urod, Mgst1, Fbxw5, Ubl3, Lipc, Reln,
Cks1b, Gdi2, Akap4, Klf9, Slc25a10, Cyp2c6, Pfdn2, Npm1, Pdia3, Hprt1, Nfib, Alb, Herpud1, Yrdc, RGD1565889, Nme1, Rbm17, Yipf5, Mat1a, Wfdc2, Rpl10, Gemin6, Pyroxd2, Tnfrsf1a, Immt,
Itih3, Slc38a3, Ppp1cb, Rps10, Bri3, Cfi, Serpina3c, Acp2, Wdr11, Mdh2, Enpep, Mrpl53, Rcl1, Aldh3a2, Tspan12, Cops4, Tmed2, Use1, Rbm18, Mfsd2a, Sdcbp, Sulf2, Psma6, C2, Rpl18,
Upb1, Ltap1, Rpl23, Auh, Plpbp, Cbfb, Timm23, Dnajb9, Mbl1, Akr1c14, Nipsnap1, Lcat, Adh1c, Cib1, Lsm5, Cdc42, Hsd17b2, HIAT1, Ces1e, Decr1, Mgmt, Snrnp25, Snw1, Tmem205, Stag1,
Nr1i2, Srek1ip1, Hif1a, HSD3B, Plpp2, Ppif, Sephs2, Mtss1, Otc, Bzw1, Rpsa, Sub1, Pemt, Rps17, Rbm8a, Aifm1, Stard10, Itpa, Pgcka1, Cyp17a1, Slco2b1, Slc2a2, Rbis, Ndufb11, Tbca,
Stap2, Afg3l2, Apoa5, Ndufa3, Pigr, C4bpb, Sdc2, Tmem218, Rack1, Plpp3, Dsp, C8b, Hnrnpk, Emc3, Rps8, Bet1, Sds, Unc50, Nptn, Cyp7a1, Lyve1, Fbxo9, Rps6, Selenop, Ipo7,
Aasdhppt, Pold4, Lyplal1, Eef1b2, Plpp5, Lamtor2, Nrbp2, Pmpca, Pcbp1, C9, As3mt, Luc7l2, Cnn3, Rps20, Rps5, Pck1, Fcgrt, Polr2i, Snrpel1, Vdac3, Icam1, Sec23b, Dnaja2, Dcn, Usp2,
Gphra, Cr1l, Cltc, Cpt2, LOC685548, Pdia5, Adamts1, Chchd3, Mrps7, Ca3, Myd88, Spp2, Acox1, Zfp354a, Hspb8, Selenow, Rnf130, Mtarc2, Trappc13, Rnasek, Txn1, Nqo1, Rnf7, Ube2b, Ndufa5,
Cpt1a, Dpys, Suclg1, Bkgd, Tat, Slc37a4, Arg1, Tusc3, Serpina10, Rbm25l1, Ugt2b15, Cyp2c11, Myadm, Pex19, Akr1d1, Park7, Gclm, Commd8, Il33, Ptpn21, Hspe1, Gpbp1, Dstn, Nedd8, Nae1,
Txndc12, Xirp1, Esd, Hp, Tram1, Plau, Agxt2, Hrg, Atp6ap2, Tmbim6, Sult1e1, Gamt, Ak2, Rps19, Atp6v1f, Gc, C1qbp, Larp4b, Ephx1, Acy1, Fmo1, Ugp2, Ptgr1, Uqcrh, Cd302,
Acsl4, Ndufb7, Prdx4, Jade1, Nme2, Stat2, Tcp1, Rpl6, Hibadh, Cisd1, Glyatl2, Pbld1, Hspa8, Tmem38b, Fam98a, Zfand6, Erlin1, Adh4, Emc2, Ppa1, Adtrp, Fh, Stradb, Pon1, Gys2,
Ufsp2, Sec11a, Ndufv2, Apoe, Cdo1, Tmem183a, SULT1C1, Cyp2e1, Vtn, Atp5f1a, Selenof, Mpc1, Xylb, Tmub1, Uqcrc2, Asgr1, Cstb, Rnls, Atp5pb, Pah, Hnrnpm, Uox, Alas1, Gstm1, Bckdhb,
Ifrd1, C13h1orf115, Ak3, Hmgn1, Grpel1, Arf4, Dynll1, Ankrd46, Hexa, Serp1, F5, Akr7a3, Pacc1, Dync1i2, Eif4e, Vegfa, Mpnd

Down-regulated or lower (283):
Abcb11, Abcc2, Abcc6, Acaa1b, Acaa2, Acadvl, Acly, Acsl1, Acss2, Adi1, Adipor2, Adora3, Agpat2, Agt, Akr1a1, Alas2, Amfr, Ang, Aox1, Apoa1, Apoa2, Apoc1, Arap1, Arhgef19, Asic3,
Atp1b1, Atp5f1d, Atp5mc1, Atp5mc3, Avpr1a, Azgp1, Baat, Bach1, Banf1, Bmal1, Bsg, C1qa, C1qb, C1qc, C5l1, Capn15, Carhsp1, Cavin3, Cbs, Ccl6, Cd14, Cd74, Cdc50a, Cept1, Ces1c,
CES5, Chka, Chst10, Cideb, Clpx, Cmbl, Cmtr1, Copz1, Cox5a, Cp, Cpb2, Cpn1, Creg1, Crem, Crot, Csad, Csrp1, Cth, Ctsc, Ctss, Cxcl12, Cyb5a, Cyp2c22, Cyp3a18, Cyp4f6,
Dab2ip, Dapk1, Ddc, Depp1, Dexi, Dgat2, Dhrs1, Dio1, Dnajc3, Dnase1l3, Dusp2, Ebp, Eef2, Ehhadh, Ei24, Eif4g2, Eif5, Erp29, Faap24, Fabp1, Fabp7, Fads1, Fads2, Fahd2a, Fam120a,
Fasn, Fbp1, Fcna, Fetub, Fgb, Fth1, G0s2, G6pc1, Gck, Gckr, Ghdc, Gjb1, Gk, Gldc, Glod5, Grhpr, Hadh, Hal, Hao2, Helz2, Hhex, Hmga2, Hpn, Hspa5, Iah1,
Ibsp, Id3, Inhbe, Insig2, Isca2, Kank1, Kcna2, Khk, Pnp, Kynu, Lamp2, Lamtor1, Lcn2, Ldha, Ldhal1, Lgals8, Litaf, LOC100125365, LOC120101643, LOC302085, Lrp1, Lypla1, Macrod1, Mag, Mal2,
Map2k5, Map4k3, Me1, Med1, Mgat3, Mif, Mmp2, Mrfap1, Mrps5, Msmo1, Msrb1, Mst1, Mtarc1, Naxe, Ncl-ps1, Ndufaf8, Nedd4, Nlgn2, Nos2, Notch2, Npc2, Nptxr, Nr1h4, Nrep, Nsdhl,
Nt5e, Nudt4, Oas1k, Orm1, Osgin1, P4hb, Pabir1, Papss2, Pecr, Perp, Pgap6, Pgk1, Pgrmc1, Pgrmc2, Phb2, Pkdcc, Pklr, Plg, Pmvk, Pnrc1, Pc, Popdc2, Ppdpf, Ppp1r3c, Ppp4r3a,
Prdx1, Prdx2, Prelid1, Prlr, Proc, Prodh2, Prph, Psmb3, Psmd13, Psmd3, Psmg1, Pts, Pttg1ip, Pxmp2, Rab11a, Rab38, Rarres2, RGD1565157, Rida, Rnase4, Rnf8, Rpl12, Rpl32, Rps11, Rps15,
Rrp7a, RT1-Da, Sars1, Sc5d, Scn4a, Scp2, Sdhb, Sec22b, Serpina3m, Serpina3n, Serpind1, Serping1, Sert1, Shmt2, Sigmar1, Slc16a1, Slc19a2, Slc22a18, Slc22a7, Slc25a30, Slc39a8, Slc66a2, Slpi, Smad5, Son,
Sparc, Srd5a1, St3gal6, Stac3, Stmp1, Sumo3, Tacr1, Tagln2, Taldo1, Tars1, Tgm2, Tmcc2, Tmem134, Tmem135, Tmem14c, Tmem176a, Tnfrsf9, Tpsb2, Tpt1, Tsc22d1, Tst, Tubb4b, Txnip, Tyrobp, Ube2f,
Ube2l6, Uso1, Vkorc1, Vps51, Vrk3, Wdr83os, Zfp36l1, Znrf1
